Organism: Mus musculus
Source: Enrichr library RNAseq Automatic GEO Signatures Mouse
Set type: genes differentially expressed between conditions of a GEO RNA-seq study

Up-regulated or higher (250):
Ddr2, Gpr150, Krit1, Rnf19b, Cmpk2, Pnma1, Uvssa, Sidt2, Cpe, Tmem123, Rragd, Gm21092, Ano1, Megf6, Dync1li2, Hydin, Cpxm2, Itgb7, Gkap1, Larp4b, Acot7, B3gnt3, Atp11b, Dffb, Crip2,
Pi4k2b, Ip6k2, Capg, Asap2, Slc6a20b, Vasp, C1qtnf12, Klf3, Nab1, Acot9, Klhdc8b, Matcap2, Rsph10b, Cep97, Cttnbp2nl, Bag1, Shisal2b, Plxna2, Psg16, Sike1, Reep5, Shroom2, Snx21, Rap1gap2, Pom121l2,
Gm18294, Ccng2, Clptm1, Hspa1b, Dennd2d, Tm2d2, Arhgef1, Dock4, Frrs1, Nudt3, Parm1, Fbxo6, Epha8, Als2, Eml6, Cast, Gprc5a, Arl15, Ctnnal1, Zfp639, Golga7b, Elavl3, Agtpbp1, Cd2ap, Nebl,
Syt2, Helz2, Ptdss1, Clic1, RP24-147O12.1, Acp5, Parp4, Fbxl13, S100a10, Cep120, Trp53i13, Znrd2, Kdelr3, Rbms1, Prr13, Potefam3b, Dkkl1, Plekhm3, Ndrg1, Tmod2, Prune2, 2610005L07Rik, Dennd10, Cep104, Osbpl3,
Fdx2, Pik3c2b, Tet1, Bzw2, Eif2ak3, Ppdpf, Mapre2, Net1, Tmsb10, Slc9c1, Comp, GM14548, Slc66a3, Ccdc141, Abcg4, Apol8, Cryz, Setd4, Ankib1, Ndfip1, Simc1, Tmc2, Osbpl9, Supt3, Orc1,
1110038F14Rik, Itpka, Tfcp2, Adam9, Tppp3, Gcnt1, Ralgapa2, Slc52a3, Anxa2, Gm13776, Pms2, Baz1a, Msn, Eif1b, Hspa1a, Cbr1, A630010A05Rik, Hsbp1, Iqgap1, Rnasel, Col5a3, Mtmr1, Klhl2, Acadl, Gm6483,
Tprg1l, Cdc42ep4, Nrbp2, Hecw1, Anxa5, Arl8a, Nrip3, Plec, Mfap3, Mob3a, Glipr2, Nav1, Kdm4c, Pawr, Zfp78, Znrf2, Tenm1, Cnot12, Sun1, Limd1, Limk2, 6820431F20Rik, Tube1, Ubash3b, Eml2,
Gm11950, Zfp62, Crip1, Luzp1, Mdga2, Abhd5, Apol6, Arsk, Prl8a1, Mical1, Trpv2, Acadsb, Cmtm4, Usp8, Dnph1, Tspan14, Vim, Hipk3, Slc6a20a, Jak1, Anxa7, Entpd7, Nelfcd, Lgals3, Gm14780,
Plek2, Klf8, Thsd7b, Nde1, Cd55, Cd59a, Fam114a2, Plekha2, Gm5187, Brca2, Atp10d, Ints15, Gm6498, Myo5a, Ube2w, Itgb1bp1, Adcy1, Rapgef4, Foxk1, Tmx4, Cenpw, Cyp4f39, Ywhah, Gm19031, Trpm6,
Mta3, Plp2, Prl8a9, Kif21b, Gm2830, Ahnak, Tbccd1, Neu3, Rhpn2, Unc13d, Aip, Calm2, Pdlim1, Slc35g1, Spi1, Usp44, Zfp992, Ube2j1, Gng2, Dnaaf9, Rgcc, Znhit6, Spata6, Atl1, Zfp28

Down-regulated or lower (250):
Ndufs4, Mob3c, Tuba4a, Ikzf1, Wdr13, Kbtbd7, Sfmbt2, Unkl, Tsc22d1, Pin4-ps, Dusp8, N4bp2, Trim55, Ltbp2, Kat6b, Aqp1, Cdyl2, Coq10b, Slc41a3, Gab1, Pik3r1, Nxpe4, Glrx, Hsd3b6, Zkscan3,
Emilin2, Rab6a, Gm45062, Ubn2, Pbx2, Cln6, Tifa, Septin1, Esd, Plin2, Chd9, Garem1, Miga1, Ctsf, Bbs7, Nfkb2, Btn1a1, Sap30l, Trappc9, Grap2, Ap3m1, Ccdc74a, Ache, Cd5l, Acmsd,
Prokr1, Runx1, Tmem256, Snx18, Ppp6r1, Ifih1, Scrn3, Plxnc1, Ptp4a3, Clint1, Slc16a13, Unc5cl, Svil, Myo15a, Fryl, Zfp36l2, Crtc3, M1ap, Relt, Ccdc88a, Gstm5, Glcci1, Pkhd1l1, Tpm1, Reln,
Hsd3b1, Mpc2, Cfap119, Ercc6l, Rps6ka1, Trim12c, Tmem164, Pml, Sgpl1, Pyurf, Samsn1, Dcaf6, Xpnpep1, Dzip1, Kmt5c, Cachd1, Zfp39, Gm5526, Fbxw5, Slc30a1, Srxn1, Gm14862, E2f1, Cnnm2, Dapp1,
Rab30, Mmp13, Kcnk13, Fgf10, Trmo, Galnt1, Dnajb2, NAT6, Armc6, Mpc1, Ppm1e, Itsn2, Gm16042, Hspbap1, Ufsp1, Mims1, Ell2, Plaat3, Homer1, Stk3, Nup133, Dennd1a, Arrdc2, Ninl, Abcb9,
Zmynd8, Capn1, Gm19426, Gm16113, Chst11, Btnl10, Slc16a11, Lck, Amigo3, Hif3a, Eif5a2, Mocs1, Dcaf12, Phlda3, Rps13-ps1, Fbxl19, Gfap, Ncf4, Cct7, Inpp5b, Mbnl1, Lancl3, Iba57, Nphp1, Rraga,
Cables2, Coa5, Znfx1, Crtc1, Sema4b, Dusp16, Uso1, Ivd, Tusc2, Rexo2, St7, Abcb4, Rnf11, Usp9x, Slc16a10, Cttnbp2, Top1, Slc23a1, Galk2, Fhl1, Ttc39a, Ahsa1, Ccdc32, Trp53bp1, Cops2,
Herc6, Tac2, Psrc1, Keap1, Zfp800, Rgs12, Pbx3, Tspan32, Tcf7l2, Gm5537, Tfr2, Usp10, Iqsec1, Stk10, Prnp, Eaf1, Diaph1, Stx7, Fbf1, Lrrc39, Mospd3, Dok1, Wfdc3, 2300009A05Rik, Htra2,
Ppp2r1b, Cln5, Dpf3, Cd209f, Acyp2, Kcna2, BC005537, Mvb12b, Glo1, Zeb2, Ryr2, Cntnap2, Wnk4, Tlr6, Ikbkg, Mical3, Adgrg1, Cox6b2, Ppp1r13b, Scamp1, Slc6a3, Bahd1, Axl, Ypel5, Gvin2,
Pkd2l2, Mtfr1l, Pkp4, Caskin2, Gch1, Pcyt1b, Dennd2b, Sh3tc2, Tmem86b, Slc25a44, Dapk2, Slc2a3, Mycbp2, Lactb, Cbfa2t3, Dnaaf19, Macf1, Amot, Ston2, Pitrm1, Nipa1, Kcnip2, Aqp9, Gpr155, Tmod3

Gene list: Klf3 E14 Ter119 Erythroid GSE50554 1
Study: GSE50554
